Organism: Homo sapiens
Source: Enrichr library LINCS L1000 Chem Pert
Set type: genes differentially expressed after treatment with a drug or compound
Resource: https://clue.io/

Up-regulated or higher (125):
ABI2, ADAMTS7, ADCY3, ADCYAP1, AGK, AK2, ALG12, ANK1, AOX1, APOC1, APOF, ARHGAP19, ARHGAP33, ARHGAP35, ARHGEF17, ARID5B, ASCL3, ATP2B1, BLCAP, CA3, CACNB2, CALD1, CALU, CAPN1, CASC3,
CASP10, CASP6, CAV2, CCNA2, CCR9, CD3G, CD4, CDCA4, CEP104, CFAP68, CFH, CLASP2, CLEC16A, CLEC4A, CNTN2, CNTN5, COIL, COL10A1, COMMD8, CRH, CRYZ, CUL4B, DBP, DGCR6L, DNMT3L,
DPM2, DST, DUSP22, EBP, EDA, EI24, ELP4, EN1, ENSA, ETV2, EXD3, EXT2, EYA2, FDFT1, FOXC2, FRS2, FRYL, GABBR2, GAR1, GGCX, GRM1, GTF2H1, GTF2H3, GZMH, H2BC4,
H2BC8, HAUS5, HCCS, HIC2, HLA-DRA, HNRNPM, HSPH1, HTR5A, HTRA2, HYMAI, IGLV6-57, INHBE, IVD, JAG2, JMJD7, JPT2, KBTBD11, LAP3, LHCGR, MAPRE3, MELK, MISP, MTCL1, NPAS1, NR1H2,
NVL, ODR4, PDLIM2, PNP, POLB, POU5F1P4, PROS1, PWP1, QKI, RAC2, RAD50, RELB, TAF1A, TAX1BP3, TCTA, TIPARP, TMEM230, TP53, TRIM13, UTP14A, VIPAS39, WASHC4, WSB1, ZNF451, ZNF821

Down-regulated or lower (131):
- GMIP (GEM interacting protein)
- CLDN9 (claudin 9)
- DUSP3 (dual specificity phosphatase 3)
- MYL9 (myosin light chain 9)
- ERLIN1 (ER lipid raft associated 1)
- CENPA (centromere protein A)
- CADM4 (cell adhesion molecule 4)
- FERMT2 (FERM domain containing kindlin 2)
- GRK3 (G protein-coupled receptor kinase 3)
- CACNA2D1 (calcium voltage-gated channel auxiliary subunit alpha2delta 1)
- H2BC9 (H2B clustered histone 9)
- CD84 (CD84 molecule)
- AMD1 (adenosylmethionine decarboxylase 1)
- FGF18 (fibroblast growth factor 18)
- BCL6 (BCL6 transcription repressor)
- ASB1 (ankyrin repeat and SOCS box containing 1)
- DLX4 (distal-less homeobox 4)
- CDK10 (cyclin dependent kinase 10)
- TEDC2 (tubulin epsilon and delta complex 2)
- ARMC8 (armadillo repeat containing 8)
- GAP43 (growth associated protein 43)
- ENOPH1 (enolase-phosphatase 1)
- CD47 (CD47 molecule)
- BAD (BCL2 associated agonist of cell death)
- ANXA11 (annexin A11)
- COL4A6 (collagen type IV alpha 6 chain)
- GRAMD4 (GRAM domain containing 4)
- GK (glycerol kinase)
- H2AZ2 (H2A.Z variant histone 2)
- DEGS1 (delta 4-desaturase, sphingolipid 1)
- DBN1 (drebrin 1)
- FAM215A (family with sequence similarity 215 member A)
- DRAM1 (DNA damage regulated autophagy modulator 1)
- GPLD1 (glycosylphosphatidylinositol specific phospholipase D1)
- GSTA1 (glutathione S-transferase alpha 1)
- MAPK13 (mitogen-activated protein kinase 13)
- HROB (homologous recombination factor with OB-fold)
- ARHGDIB (Rho GDP dissociation inhibitor beta)
- REX1BD (required for excision 1-B domain containing)
- ANKRD27 (ankyrin repeat domain 27)
- ARHGEF40 (Rho guanine nucleotide exchange factor 40)
- CNIH1 (cornichon family member 1)
- IL16 (interleukin 16)
- CIITA (class II major histocompatibility complex transactivator)
- DENND6B (DENN domain containing 6B)
- TFDP1 (transcription factor Dp-1)
- PSME2 (proteasome activator subunit 2)
- RRS1 (regulator of ribosome synthesis 1)
- TENT5A (terminal nucleotidyltransferase 5A)
- CDK2 (cyclin dependent kinase 2)
- TIMM17B (translocase of inner mitochondrial membrane 17B)
- PDZD2 (PDZ domain containing 2)
- ALOX12B (arachidonate 12-lipoxygenase, 12R type)
- GTF2A1 (general transcription factor IIA subunit 1)
- CD86 (CD86 molecule)
- GPX7 (glutathione peroxidase 7)
- SLC19A4P (solute carrier family 19 member 4, pseudogene)
- ALOX12 (arachidonate 12-lipoxygenase, 12S type)
- SNCA (synuclein alpha)
- ANKRD36BP2 (ankyrin repeat domain 36B pseudogene 2)
- KXD1 (KxDL motif containing 1)
- NENF (neudesin neurotrophic factor)
- DTNB (dystrobrevin beta)
- CCNF (cyclin F)
- AMH (anti-Mullerian hormone)
- RPN1 (ribophorin I)
- FXYD3 (FXYD domain containing ion transport regulator 3)
- ARSB (arylsulfatase B)
- EIF4G1 (eukaryotic translation initiation factor 4 gamma 1)
- EIF4EBP1 (eukaryotic translation initiation factor 4E binding protein 1)
- FRAT2 (FRAT regulator of Wnt signaling pathway 2)
- ACOT13 (acyl-CoA thioesterase 13)
- ELMO1 (engulfment and cell motility 1)
- SATB1 (SATB homeobox 1)
- ARL1 (ARF like GTPase 1)
- WASF3 (WASP family member 3)
- FUBP1 (far upstream element binding protein 1)
- ANXA7 (annexin A7)
- GNAS (GNAS complex locus)
- BMPR2 (bone morphogenetic protein receptor type 2)
- GRN (granulin precursor)
- ADRA1A (adrenoceptor alpha 1A)
- ITGB5 (integrin subunit beta 5)
- IFNA2 (interferon alpha 2)
- ATP5MJ (ATP synthase membrane subunit j)
- CDH18 (cadherin 18)
- CIC (capicua transcriptional repressor)
- BTN3A1 (butyrophilin subfamily 3 member A1)
- GPR25 (G protein-coupled receptor 25)
- DAXX (death domain associated protein)
- CDC16 (cell division cycle 16)
- GORASP2 (golgi reassembly stacking protein 2)
- GABRG2 (gamma-aminobutyric acid type A receptor subunit gamma2)
- GRID2 (glutamate ionotropic receptor delta type subunit 2)
- ZC2HC1C (zinc finger C2HC-type containing 1C)
- STAT5B (signal transducer and activator of transcription 5B)
- ASPH (aspartate beta-hydroxylase)
- ECEL1 (endothelin converting enzyme like 1)
- CES3 (carboxylesterase 3)
- COL5A1 (collagen type V alpha 1 chain)
- ANXA5 (annexin A5)
- LSR (lipolysis stimulated lipoprotein receptor)
- FRAT1 (FRAT regulator of Wnt signaling pathway 1)
- RFC2 (replication factor C subunit 2)
- CLPTM1 (CLPTM1 regulator of GABA type A receptor forward trafficking)
- CDKL5 (cyclin dependent kinase like 5)
- ADAM5 (ADAM metallopeptidase domain 5 (pseudogene))
- CAT (catalase)
- GNAO1 (G protein subunit alpha o1)
- GFI1B (growth factor independent 1B transcriptional repressor)
- ACTB (actin beta)
- ASB4 (ankyrin repeat and SOCS box containing 4)
- GUCY1A2 (guanylate cyclase 1 soluble subunit alpha 2)
- CYP51A1 (cytochrome P450 family 51 subfamily A member 1)
- PRUNE1 (prune exopolyphosphatase 1)
- ATP2B4 (ATPase plasma membrane Ca2+ transporting 4)
- AP4S1 (adaptor related protein complex 4 subunit sigma 1)
- BCAR3 (BCAR3 adaptor protein, NSP family member)
- GUCA2B (guanylate cyclase activator 2B)
- GPATCH3 (G-patch domain containing 3)
- H2BC5 (H2B clustered histone 5)
- FOLH1 (folate hydrolase 1)
- OXCT1 (3-oxoacid CoA-transferase 1)
- C2CD2 (C2 calcium dependent domain containing 2)
- TIMM9 (translocase of inner mitochondrial membrane 9)
- ACTA2 (actin alpha 2, smooth muscle)
- APAF1 (apoptotic peptidase activating factor 1)
- CYP2D6 (cytochrome P450 family 2 subfamily D member 6 (gene/pseudogene))
- FKBP15 (FKBP prolyl isomerase family member 15)
- NUSAP1 (nucleolar and spindle associated protein 1)
- DNAJC9 (DnaJ heat shock protein family (Hsp40) member C9)

Set: CPC006 MCF7 24H-wortmannin-10.0
